Binimetinib_A-427
Homo sapiens, Harmonizome dataset Tahoe Therapeutics Tahoe 100M Perturbation Atlas

Binimetinib perturbation in A-427 cell line (Tahoe Therapeutics)

Set type: drug perturbation
Association: gene-drug perturbation associations by differential expression of gene following drug perturbation
Measurement: gene expression by RNA-seq

Increased expression (100):
- ERBB4 (erb-b2 receptor tyrosine kinase 4)
- ANXA1 (annexin A1)
- TENM3 (teneurin transmembrane protein 3)
- CRISPLD1 (cysteine rich secretory protein LCCL domain containing 1)
- HSP90AB1 (heat shock protein 90 alpha family class B member 1)
- ALDH1A1 (aldehyde dehydrogenase 1 family member A1)
- VIM (vimentin)
- DST (dystonin)
- ACTG1 (actin gamma 1)
- HDAC9 (histone deacetylase 9)
- PCBP2 (poly(rC) binding protein 2)
- HSP90AA1 (heat shock protein 90 alpha family class A member 1)
- USP34 (ubiquitin specific peptidase 34)
- HSPB1 (heat shock protein family B (small) member 1)
- P4HA1 (prolyl 4-hydroxylase subunit alpha 1)
- SEMA3A (semaphorin 3A)
- PABPC1 (poly(A) binding protein cytoplasmic 1)
- EPHA6 (EPH receptor A6)
- ZBTB20 (zinc finger and BTB domain containing 20)
- ITGBL1 (integrin subunit beta like 1)
- NPM1 (nucleophosmin 1)
- SYT1 (synaptotagmin 1)
- SNCA (synuclein alpha)
- NEBL (nebulette)
- CDK6 (cyclin dependent kinase 6)
- HSPA9 (heat shock protein family A (Hsp70) member 9)
- GJA1 (gap junction protein alpha 1)
- MYL12B (myosin light chain 12B)
- DPYD (dihydropyrimidine dehydrogenase)
- MYL6 (myosin light chain 6)
- PTGES3 (prostaglandin E synthase 3)
- CXADR (CXADR cell adhesion molecule)
- PLK2 (polo like kinase 2)
- DDIT3 (DNA damage inducible transcript 3)
- MYL12A (myosin light chain 12A)
- KIF5B (kinesin family member 5B)
- AXIN2 (axin 2)
- MED13L (mediator complex subunit 13L)
- EIF4B (eukaryotic translation initiation factor 4B)
- AHNAK (AHNAK nucleoprotein)
- HNRNPU (heterogeneous nuclear ribonucleoprotein U)
- NUCKS1 (nuclear casein kinase and cyclin dependent kinase substrate 1)
- MGAT4C (MGAT4 family member C)
- ARL15 (ARF like GTPase 15)
- EXOC6B (exocyst complex component 6B)
- AREG (amphiregulin)
- TBL1X (transducin beta like 1 X-linked)
- GPBP1 (GC-rich promoter binding protein 1)
- EEF2 (eukaryotic translation elongation factor 2)
- EHBP1 (EH domain binding protein 1)
- PDK4 (pyruvate dehydrogenase kinase 4)
- IGF2BP3 (insulin like growth factor 2 mRNA binding protein 3)
- BCAS3 (BCAS3 microtubule associated cell migration factor)
- SQSTM1 (sequestosome 1)
- ROCK2 (Rho associated coiled-coil containing protein kinase 2)
- CLDND1 (claudin domain containing 1)
- SLC2A3 (solute carrier family 2 member 3)
- CLDN1 (claudin 1)
- HERC4 (HECT and RLD domain containing E3 ubiquitin protein ligase 4)
- SACS (sacsin molecular chaperone)
- HNRNPA1 (heterogeneous nuclear ribonucleoprotein A1)
- DCAF6 (DDB1 and CUL4 associated factor 6)
- FSTL5 (follistatin like 5)
- NAP1L1 (nucleosome assembly protein 1 like 1)
- CLPTM1L (CLPTM1 like)
- MMP12 (matrix metallopeptidase 12)
- FXR1 (FMR1 autosomal homolog 1)
- AHR (aryl hydrocarbon receptor)
- TBC1D32 (TBC1 domain family member 32)
- NRXN3 (neurexin 3)
- ERC1 (ELKS/RAB6-interacting/CAST family member 1)
- SEMA3C (semaphorin 3C)
- CCSER1 (coiled-coil serine rich protein 1)
- SLC7A11 (solute carrier family 7 member 11)
- EIF4A1 (eukaryotic translation initiation factor 4A1)
- MLLT10 (MLLT10 histone lysine methyltransferase DOT1L cofactor)
- RNF213 (ring finger protein 213)
- PRPF40A (pre-mRNA processing factor 40A)
- SRRM2 (serine/arginine repetitive matrix 2)
- KPNB1 (karyopherin subunit beta 1)
- EPRS1 (glutamyl-prolyl-tRNA synthetase 1)
- RBM39 (RNA binding motif protein 39)
- PICALM (phosphatidylinositol binding clathrin assembly protein)
- SPAG9 (sperm associated antigen 9)
- CCNL1 (cyclin L1)
- DSCAM (DS cell adhesion molecule)
- CTNNB1 (catenin beta 1)
- JMJD1C (jumonji domain containing 1C)
- RPS3 (ribosomal protein S3)
- LPP (LIM domain containing preferred translocation partner in lipoma)
- KDM2A (lysine demethylase 2A)
- HNRNPH1 (heterogeneous nuclear ribonucleoprotein H1)
- TBC1D5 (TBC1 domain family member 5)
- TPI1 (triosephosphate isomerase 1)
- NBEAL1 (neurobeachin like 1)
- TOMM20 (translocase of outer mitochondrial membrane 20)
- RAB1A (RAB1A, member RAS oncogene family)
- ZNF638 (zinc finger protein 638)
- PSMD2 (proteasome 26S subunit ubiquitin receptor, non-ATPase 2)
- SRRM1 (serine and arginine repetitive matrix 1)

Decreased expression (100):
DCBLD2, PCDH7, SMURF2, ASPH, HMGA2, ITGB1, SERPINB2, BIRC3, NHSL1, GAPDH, UAP1, RPS8, ZNF804A, MARCHF4, ADGRG6, NDUFV2, ITGA2, PITPNC1, BCHE, RASAL2, RPS29, SRGAP1, TMSB10, RPLP1, TFPI,
MTAP, TUBB, MKI67, HMGA1, KCMF1, PRKCE, OLR1, EGFR, RPS23, CUBN, ERO1A, CMSS1, PRIM2, RPL23, RPS6, PTMA, RPL36, ZFAND6, HSPA5, LMO7, RPL28, CELF2, MACF1, H1-0, TBCA,
SMC4, EEF1G, STARD4, NAV3, RPS27A, HMGB1, NECTIN3, RPS14, CDK17, GNB1, NSD2, CCND1, TEAD4, LARP4B, NASP, ATP2A2, TMEM131, RPL34, TUBB6, METTL15, CSNK1A1, PKP4, MARCHF7, UHRF2, KCNQ5,
TRAF3, ASH1L, TRIO, E2F3, WDR45B, RUNX1, RPS20, RPS25, NABP1, NUFIP2, AP2B1, SPRED2, TM4SF1, GPHN, RRM2, RPL38, EZR, NF1, PTPRZ1, RERE, NUP153, HNRNPA2B1, GMPS, SUZ12, PPP2R3A
